Gene set: CD74
Organism: Homo sapiens
Source: Harmonizome dataset CM4AI KOLF21J CRISPRi Gene Perturbation Atlas
Set type: gene perturbation
Association: gene-gene perturbation associations by differential expression of gene A following perturbation of gene B
Measurement: gene expression by RNA-seq
CD74 molecule, major histocompatibility complex, class II invariant chain. The protein encoded by this gene associates with class II major histocompatibility complex (MHC) and is an important chaperone that regulates antigen presentation for immune response. It also serves as cell surface receptor for the cytokine macrophage migration inhibitory factor (MIF) which, when bound to the encoded protein, initiates survival pathways and cell proliferation. This protein also interacts with amyloid precursor protein (APP) and suppresses the production of amyloid beta (Abeta). Multiple alternatively spliced transcript variants encoding different isoforms have been identified. [provided by RefSeq, Aug 2011] (NCBI Entrez Gene Database, 972)

Increased expression (234):
OR2AT4, ABCC3, NCALD, CD99, NOTO, LRRD1, NECAB2, TMEM176A, FABP1, PDCD2L, WNT3A, HES7, TMPRSS11A, TMPRSS11E, C10orf67, LDHAL6B, CBLN3, AXDND1, ARF3, BBS9, ITK, FRMD3, NTRK2, PLVAP, CFHR3,
CDKN2D, NUP210L, BHLHE40, RPL3L, OR1L6, MS4A15, GNG13, NCCRP1, ATOH1, DIO1, RASSF6, PTGS2, GALR2, ABCG5, TNFAIP2, CSTL1, SLC15A5, EPHX4, C6orf58, LILRB5, ASB17, DIRAS3, KCNMB1, KIAA0408, TAL2,
SLC23A3, CHRNB2, TLR7, SCPPPQ1, RTL9, DNAAF8, HJV, CCN4, GPRASP3, MYOCOS, SEPTIN4, GNGT1, AVPR1B, BEND2, AANAT, AJM1, VXN, DRC5, CIMIP2A, PRR20G, IRF2-DT, MAP3K4-AS1, RPS21-DT, SPAAR, LY6L,
IQCN, ARMH2, TMEM273, PNLIPRP1, MGAM, CSAG3, IL16, ABHD10, PGA3, SAA1, SASH3, PIK3CB, S100P, CDK5R2, CATSPERH, RTF1, OSTN, LY6H, TNNC1, CYP2C8, ZMYM3, ACSL5, IGSF22, USP47, PROC,
FOXC2, AP1G2, OR52E5, SPATA25, ADGRG1, SPACA5, KIF4B, KLHL1, ADORA3, CLRN2, SLC52A1, CYP4F22, HKDC1, SLC11A1, DRD1, APBB1IP, WNT7B, CCL17, HCRT, CTNNA2, PDCD1, CYBB, KCNC2, SKAP1, NEK9,
PCDHGB1, RIPK3, GFI1B, RSAD2, IGFBP7, TTLL10, ZCCHC12, P2RX3, NKX6-1, WIF1, KCNA5, MEPE, FKBP1C, SFTA2, C1orf185, FOXN1, GOLGA8R, GALNTL5, OR52N2, NXF2B, QRFP, SST, SIRPG, PTPN20, SLC4A1,
C7orf33, PDCD1LG2, SYNGR4, PRH2, POGK, INSM1, MOK, ITGAL, GPR179, APOL3, LCP2, TMEM86A, SLC10A6, ASAH2, SMCO1, MNX1, NCAM1, CIB4, CLCNKA, OPN1LW, TMEM158, TGM6, TPH1, PPP1R3G, GPD1,
AHSG, KCNJ10, RNASE9, FAM161B, COX6A2, HES2, C9orf57, TMIGD3, NMUR2, MAPK15, ITIH2, ACKR4, SP100, SLITRK1, SGCG, SH3GL1, FGF10, LST1, ZNF534, MICB, MAP3K1, VPS13C, FKBP1B, TTL, CASP8AP2,
DPYS, GATD3, RHOQ, C3orf62, APIP, DERL1, RPL7L1, PRRG3, MICALL1, ATP1A1, FAM219B, ZNF430, KCNJ12, EBF2, ZNF267, LDLRAP1, NTRK3, DNAI1, ST8SIA5, SSC4D, CSGALNACT1, RBX1, ZC3HC1, RACGAP1, TOMM70,
STPG4, RIN3, PAOX, IRF2BPL, GOLM2, B4GAT1-DT, BNIP1, AMZ1, ERF

Decreased expression (140):
- AMD1 (adenosylmethionine decarboxylase 1)
- TMEM236 (transmembrane protein 236)
- HCN4 (hyperpolarization activated cyclic nucleotide gated potassium channel 4)
- AOC3 (amine oxidase copper containing 3)
- TMEM17 (transmembrane protein 17)
- IFNLR1 (interferon lambda receptor 1)
- FZD9 (frizzled class receptor 9)
- ZNF772 (zinc finger protein 772)
- LRRC45 (leucine rich repeat containing 45)
- TCF25 (TCF25 ribosome quality control complex subunit)
- C2orf69 (chromosome 2 open reading frame 69)
- EXTL2 (exostosin like glycosyltransferase 2)
- DNAH9 (dynein axonemal heavy chain 9)
- MRPL9 (mitochondrial ribosomal protein L9)
- FN3K (fructosamine 3 kinase)
- ADGRE5 (adhesion G protein-coupled receptor E5)
- ECT2L (epithelial cell transforming 2 like)
- DEAF1 (DEAF1 transcription factor)
- FEM1A (fem-1 homolog A)
- ELAVL3 (ELAV like RNA binding protein 3)
- TMEM220 (transmembrane protein 220)
- NOXRED1 (NADP dependent oxidoreductase domain containing 1)
- SORD (sorbitol dehydrogenase)
- ACHE (acetylcholinesterase (Yt blood group))
- ZNF619 (zinc finger protein 619)
- C3 (complement C3)
- PPP2CA (protein phosphatase 2 catalytic subunit alpha)
- UHRF1 (ubiquitin like with PHD and ring finger domains 1)
- GABRA1 (gamma-aminobutyric acid type A receptor subunit alpha1)
- C1orf74 (chromosome 1 open reading frame 74)
- DCXR (dicarbonyl and L-xylulose reductase)
- ZNF599 (zinc finger protein 599)
- AHNAK2 (AHNAK nucleoprotein 2)
- PYGO1 (pygopus family PHD finger 1)
- PDP2 (pyruvate dehydrogenase phosphatase catalytic subunit 2)
- RUSC1 (RUN and SH3 domain containing 1)
- DHRS13 (dehydrogenase/reductase 13)
- STRIT1 (small transmembrane regulator of ion transport 1)
- ERMAP (erythroblast membrane associated protein (Scianna blood group))
- KIF3C (kinesin family member 3C)
- SH2D4A (SH2 domain containing 4A)
- HAUS5 (HAUS augmin like complex subunit 5)
- PDE6D (phosphodiesterase 6D)
- SFT2D1 (SFT2 domain containing 1)
- TOP3B (DNA topoisomerase III beta)
- TSPAN14 (tetraspanin 14)
- METTL15 (methyltransferase 15, mitochondrial 12S rRNA N4-cytidine)
- DPH5 (diphthamide biosynthesis 5)
- ATRNL1 (attractin like 1)
- MAPRE1 (microtubule associated protein RP/EB family member 1)
- TNFRSF11B (TNF receptor superfamily member 11b)
- CCDC43 (coiled-coil domain containing 43)
- TMTC4 (transmembrane O-mannosyltransferase targeting cadherins 4)
- PCDHB4 (protocadherin beta 4)
- PLXDC1 (plexin domain containing 1)
- CCDC121 (coiled-coil domain containing 121)
- HAL (histidine ammonia-lyase)
- IL1R1 (interleukin 1 receptor type 1)
- GDNF (glial cell derived neurotrophic factor)
- TNFRSF18 (TNF receptor superfamily member 18)
- NHLH1 (nescient helix-loop-helix 1)
- INHBE (inhibin subunit beta E)
- POMGNT1 (protein O-linked mannose N-acetylglucosaminyltransferase 1 (beta 1,2-))
- APOBEC3G (apolipoprotein B mRNA editing enzyme catalytic subunit 3G)
- LOC124902436 (talanin)
- TMPRSS7 (transmembrane serine protease 7)
- CUL2 (cullin 2)
- CIROZ (ciliated left-right organizer protein containing ZP-N domains)
- FAM3D (FAM3 metabolism regulating signaling molecule D)
- ZNF98 (zinc finger protein 98)
- KLHL35 (kelch like family member 35)
- ROBO4 (roundabout guidance receptor 4)
- KCNRG (potassium channel regulator)
- ALDH3B1 (aldehyde dehydrogenase 3 family member B1)
- HLA-DPA1 (major histocompatibility complex, class II, DP alpha 1)
- CLEC4C (C-type lectin domain family 4 member C)
- PLA2G15 (phospholipase A2 group XV)
- SUGP2 (SURP and G-patch domain containing 2)
- CD36 (CD36 molecule (CD36 blood group))
- OR56A3 (olfactory receptor family 56 subfamily A member 3)
- APOA1 (apolipoprotein A1)
- KIF19 (kinesin family member 19)
- KRTAP5-11 (keratin associated protein 5-11)
- A1CF (APOBEC1 complementation factor)
- CCNO (cyclin O)
- CPO (carboxypeptidase O)
- ARL11 (ARF like GTPase 11)
- PCDH12 (protocadherin 12)
- TMEM233 (transmembrane protein 233)
- LRRC26 (leucine rich repeat containing 26)
- CISH (cytokine inducible SH2 containing protein)
- CD74 (CD74 molecule)
- GMNC (geminin coiled-coil domain containing)
- S100A2 (S100 calcium binding protein A2)
- LPAR5 (lysophosphatidic acid receptor 5)
- ANKS4B (ankyrin repeat and sterile alpha motif domain containing 4B)
- SLC37A2 (solute carrier family 37 member 2)
- MEF2D (myocyte enhancer factor 2D)
- PLEKHA2 (pleckstrin homology domain containing A2)
- ATG4C (autophagy related 4C cysteine peptidase)
- IFIT5 (interferon induced protein with tetratricopeptide repeats 5)
- CES2 (carboxylesterase 2)
- IFT74 (intraflagellar transport 74)
- MED29 (mediator complex subunit 29)
- GNAL (G protein subunit alpha L)
- LETM2 (leucine zipper and EF-hand containing transmembrane protein 2)
- IFFO1 (intermediate filament family orphan 1)
- DGCR6L (DiGeorge syndrome critical region gene 6 like)
- RPS16 (ribosomal protein S16)
- NR4A2 (nuclear receptor subfamily 4 group A member 2)
- C5orf58 (chromosome 5 open reading frame 58)
- YIPF3 (Yip1 domain family member 3)
- EXOSC7 (exosome component 7)
- CNTNAP2 (contactin associated protein 2)
- SH3YL1 (SH3 and SYLF domain containing 1)
- COPS2 (COP9 signalosome subunit 2)
- KRABD3 (KRAB domain containing 3)
- ADRA2B (adrenoceptor alpha 2B)
- SCX (scleraxis bHLH transcription factor)
- NME1 (NME/NM23 nucleoside diphosphate kinase 1)
- ZC3H11A (zinc finger CCCH-type containing 11A)
- ZBTB45 (zinc finger and BTB domain containing 45)
- METTL2A (methyltransferase 2A, tRNA N3-cytidine)
- CHEK1 (checkpoint kinase 1)
- LGALS3 (galectin 3)
- ARFGAP2 (ARF GTPase activating protein 2)
- ANKRD42 (ankyrin repeat domain 42)
- GPR135 (G protein-coupled receptor 135)
- ZNF230 (zinc finger protein 230)
- PIH1D1 (PIH1 domain containing 1)
- CCDC180 (coiled-coil domain containing 180)
- ADSS2 (adenylosuccinate synthase 2)
- USP51 (ubiquitin specific peptidase 51)
- LRMDA (leucine rich melanocyte differentiation associated)
- ENY2 (ENY2 transcription and export complex 2 subunit)
- RMI1 (RecQ mediated genome instability 1)
- NUP214 (nucleoporin 214)
- SINHCAF (SIN3-HDAC complex associated factor)
- DNLZ (DNL-type zinc finger)
- IGFBP5 (insulin like growth factor binding protein 5)
